Organism: Homo sapiens
Source: Harmonizome dataset LINCS L1000 CMAP Signatures of Differentially Expressed Genes for Small Molecules
Set type: small molecule perturbation
Association: gene-small molecule associations by differential expression of gene following small molecule perturbation
Measurement: gene expression by L1000 assay

Increased expression (14):
- HMOX1 (heme oxygenase 1)
- AKR1C3 (aldo-keto reductase family 1 member C3)
- RARRES2 (retinoic acid receptor responder 2)
- IGFBP3 (insulin like growth factor binding protein 3)
- MS4A1 (membrane spanning 4-domains A1)
- 1060P11.3
- CYP1B1 (cytochrome P450 family 1 subfamily B member 1)
- CLU (clusterin)
- SEL1L3 (SEL1L family member 3)
- AKR1C1 (aldo-keto reductase family 1 member C1)
- AGTR1 (angiotensin II receptor type 1)
- CXCL12 (C-X-C motif chemokine ligand 12)
- AKR1C2 (aldo-keto reductase family 1 member C2)
- FRZB (frizzled related protein)

Decreased expression (14):
S100A10, ANXA3, MATN2, ETV1, SOX9, SPARC, RPS11, MYO5C, LRIG1, SCYL3, SH3YL1, FN1, RGS2, ZMYND11

Gene list: BRD-K64634304_Retinoic acid_PC3_24.0_h_40.0_um
